Organism: Homo sapiens
Source: Harmonizome dataset LINCS L1000 CMAP CRISPR Knockout Consensus Signatures
Set type: gene perturbation
Association: gene-gene associations by differential expression of gene A following perturbation of gene B
Measurement: gene expression by L1000 assay

Increased expression (250):
XIC, HSPA1A, CHST2, SMC1A, PLIN2, NBPF10, SNAI2, VNN1, KRAS, GATM, ZBTB18, PHACTR2, ARG1, EIF1AX, CSRP3, PPBP, PTP4A1, CD164, TNFAIP6, GCH1, BRD4, NCOA3, CCNB1, MICAL2, TCN1,
CA2, STK10, PDZK1IP1, BTBD3, CREB1, HSPA2, ZIC1, TIMM9, AZGP1, GLS, RC3H2, RAD23B, GGH, RNPS1, BIRC2, ANKRD12, F5, G3BP1, ANPEP, KLF9, ACSL1, PLK2, ALDH1A1, NOTCH2NLA, SGK1,
TM4SF4, POLE2, IGHMBP2, EREG, HSPA6, ITGAM, MRPS30, KRT23, DKK1, RASGRP1, POLR2D, NFAT5, SLC39A14, MGAM, S100A12, SUCO, SRPK2, MT1M, DDX3X, UGCG, HSPH1, FRY, NOTCH2, DNAJA3, SLC26A2,
SF3B4, CCDC86, PRKAR2B, ANXA4, IARS2, ATP6V1C1, ADD3, IL32, PCNA, TGOLN2, TASOR2, OPN3, TARP, UAP1, RGS5, CD36, GLRX2, ANXA3, ZC3H12A, DMXL2, PPP2CB, RNF115, ARPP19, XYLT1, MBL2,
WASL, KLF2, MAP4K3, CLDN10, ZNF148, SLC16A1, LEPROT, GSTA1, MARCHF6, PDZK1, MET, BRD2, YAP1, GOLGA8A, SLC5A6, MYC, MBNL2, ANGPT1, KDM6A, ZFAND5, HMGCS2, MSH2, TMEM260, SERPINB8, RNF6,
CFH, NEAT1, ANKRD11, EDEM3, RAB14, ZBTB38, CHIC2, EIF5, GABRP, CLIC3, PLS1, MAPK1, NAA15, GFPT1, CORO2B, KDELR3, ZNF12, SPTSSA, PLBD1, GADD45A, CEP350, CFB, GBA1LP, DDIT3, ENPEP,
FCER1A, KMT5B, SPTAN1, ECHDC2, C11orf21, CD59, TFAM, NFE2, YME1L1, ANXA10, NAMPT, IFRD1, ENC1, PPIF, AKR1C2, MYBPC1, GPR88, SPIN1, ATG101, RHOBTB1, GABARAPL2, SDCBP, BEX3, EGR3, ISG20L2,
SCARB2, TSPYL5, FAM117A, SOD2, SMURF2, PGCKA1, SOCS5, NDFIP1, GAREM1, TCERG1, FAM30A, MINPP1, CHST12, LTF, DSC1, HMOX1, NR1D2, LGALS2, ASAP2, SOCS2, PLXNC1, ANKRD10, MGAT2, YES1, TAGLN2,
SERPINB2, MYL12B, DPY19L2P2, TMEM185B, PPP2R5E, KIF5B, NCSTN, MBNL1, FOXD1, KLF10, ZNF91, OSBPL9, PTPRK, NPTN, RORA, AP1S2, DYNLL1, COPS2, PDZD2, BAG2, DLG1, KPNA4, RYBP, SPRY2, CNOT7,
CKS2, TSPAN5, BBX, CEACAM8, TFRC, IVNS1ABP, ADO, ALDH8A1, PRSS8, ABAT, BTF3P11, YRDC, IQGAP2, IFRD2, RRAGD, HAL, CYTIP, ELF5, TFF2, ANO1, TES, TRAPPC8, ZWINT, CYP2J2, ACSM3

Decreased expression (250):
RPS4Y1, KDM5D, EIF1AY, AQP3, SCNN1A, CRYBG1, DDX3Y, GPRC5A, CD320, ADIRF, IGFBP5, PUF60, APOD, EEF1D, COL6A3, IGFBP2, CHKB, SRGN, CD99, CRIP1, LMO3, ZW10, AXL, FN1, TMEM100,
ELF3, ZNF185, GNAS, MAL, RAB25, LGALS1, CDH1, BHLHE41, SRPX, KRT15, FRZB, GRB7, CAV1, PIN1, CRABP2, MGP, C3, CD9, COLEC12, ENO2, TSPAN7, TACSTD2, TGM2, SPARC, SPON1,
CXADR, ANOS1, LEFTY1, SNHG32, FOXF1, JPT1, NVL, SYNE2, S100A2, LIMCH1, MAOA, IFI16, LBH, MXRA5, AGR2, USP9Y, FCGBP, DDX42, LAMP5, ACOX2, TM4SF1, TNC, CD3D, PITX1, AHCY,
AEBP1, SFTPC, IGFBP4, IMPDH2, TRIM2, SLC25A46, ACTA2, SERPINF1, SPR, SCD, GPD1L, SELENBP1, PTPN13, ID3, VPS28, EFNA5, KRT7, CCNF, CLCA4, HOPX, JCHAIN, NUPR1, TGFBI, TACC1, LIG1,
MYH11, SDC1, CD93, DDAH2, COL6A1, EIF4B, MDK, SCRIB, OLFML3, OLFM1, DES, SRC, C14orf132, CRIP2, A2M, TTTY15, MFAP2, ITM2C, CHST15, UGT2B17, NXN, SERPINB6, FABP1, PMEPA1, ZNF217,
H1-10, NME4, MAB21L2, CLDN7, NNMT, COL5A2, OLFM4, SEMA3F, MCAM, NDN, RPL14, CEACAM7, NDRG1, CLEC2B, NETO2, TP53, YBX3, PKIG, ABCA3, NR2F1, MMP11, MDFIC, OPHN1, PDLIM3, KRT13,
FASN, KMT2A, KRT19, SCGB2A2, TCIM, PCCB, SMARCE1, BAG1, CHN1, S100A10, SLC75A1, C8orf33, SYBU, C1R, UQCRC2, ANXA2P2, ARHGDIB, RHOA, RPL36, NINL, ST6GAL1, BZW2, PBX1, HMGB3, TRPM4,
NDUFA7, SLC34A2, MKNK2, SLCO2A1, GPX1, BACE2, NRCAM, NAAA, CCN2, MMP12, GJA1, ASS1, PMP22, DDR2, DHRS3, COG7, COL10A1, AHNAK2, LRP4, FBLN1, DEGS1, CH25H, EZR, SPINT2, SFTPA2,
RAMP1, PDE9A, TCTN2, FBP1, TYROBP, CCL21, TGFBR3, ZMYND8, NOP53, AMIGO2, ZBED2, ACKR3, CREG1, PSAP, EMP1, MAP2K6, CDCA4, KLK3, CYC1, CASP7, CIAPIN1, PAMR1, MTARC1, KCNN2, KYNU,
PTGDS, TCEA1, ACP3, ACTG2, CD79A, PLK1, TMSB15A, IGFBP6, TBC1D31, MTUS1, RGS10, PLA2G2A, COL7A1, ANXA2, PTCH1, FAM171A1, CST6, ATP5F1B, WFS1, RARRES1, PLIN3, SPOCK1, TRIM29, NPC2, NKAIN1

Gene list: SEC14L2
SEC14-like 2 (S. cerevisiae). This gene encodes a cytosolic protein which belongs to a family of lipid-binding proteins including Sec14p, alpha-tocopherol transfer protein, and cellular retinol-binding protein. The encoded protein stimulates squalene monooxygenase which is a downstream enzyme in the cholesterol biosynthetic pathway. Alternatively spliced transcript variants encoding different isoforms have been identified for this gene. [provided by RefSeq, Oct 2008] (NCBI Entrez Gene Database, 23541)
Link: https://ncbi.nlm.nih.gov/gene/23541
